Organism: Rattus norvegicus
Source: Enrichr library DrugMatrix
Set type: genes differentially expressed in rat or human cells and tissues after a compound
Resource: https://ntp.niehs.nih.gov/drugmatrix/

Up-regulated or higher (332):
Abhd18, Abra, Acaa2, Acadl, Acadm, Acads, Acadvl, Acat1, Acot13, Acsl4, Acss2, Adamts1, Aldh6a1, Alox5ap, Amfr, Anapc5, Anp32e, Apoo, Aqp7, Arid2, Arl6ip5, Arl8b, Atp5f1a, Atp5f1c, Atp5f1d,
Atp5mc1, Atp5mc3, Atp5pb, Atp5po, Atp6v0b, Bag2, Bag3, Baiap2, Bckdhb, Bfar, Bola3, Bud31, Bzw2, C1qb, C1qbp, C1qc, Ca14, Calm3, Casq2, Cavin3, Ccdc28a, Ccl6, Ccng1, Cd14, Cd1d1,
Cd36, Cdc42ep4, Cdip1, Cebpd, Ciao2b, Ciapin1, Cipc, Cisd1, Cisd2, Clic5, Clpx, Cox7a2l, Cox7b, Cox8b, Cpt1b, Cpt2, Crat, Cryab, Crybb1, Cs, Csrp3, Ctsf, Ctsl, Ctss, Cycs,
Ddc, Ddit4l, Decr1, Dgat2, Dram2, Dynlt3, Ece1, Echs1, Eci3, Eef1b2, Eef1g, Efr3a, Eif3h, Eif4ebp1, Eif5, Enc1, Ephx2, Esd, Etf1, Etfb, Ezr, Fam107a, Fam162a, Fbxo9, Fcf1,
Fez2, Fgl2, Fhl1, Fitm1, Fitm2, Fkbp5, Fmc1, Fundc1, Gadd45a, Gal, Gatad2b, Gbe1, Gda, Gfpt2, Glul, Gna12, Gpcpd1, Gpihbp1, Gstp1, Gyg1, Hbs1l, Hcfc1r1, Herpud1, Hibadh, Higd2a,
Hmgn3, Hprt1, Hsbp1, Hsd17b10, Hspa8, Hspb7, Id1, Idh3g, Ifngr1, Igfbp6, Immt, Irx4, Ivns1abp, Kgd4, Klc1, Klhl41, Lamtor2, Laptm4b, Lcn2, Ldaf1, Ldhb, Lgals3, Lmcd1, LOC120101643, LOC120102456,
Lrg1, Lypla1, Lypla2, Lyve1, Lyz2, Maf1, Map2k1, Mcee, Mdh1, Mdh2, Mfge8, Mgst1, Micos10, Mlip, Mrfap1, Mrpl10, Mrpl16, Mrpl21, Mrpl30, Mrpl32, Mrpl41, Mrpl42, Mrpl43, Mrpl57, Mrps12,
Mrps15, Mrps16, Mrps18b, Mrps7, Mtch2, Mtus1, Mtx2, Myot, Mypn, Napa, Ndrg1, Ndrg4, Ndufb11, Ndufb5, Ndufs2, Ndufv2, Neurl2, Nploc4, Nptn, Npy, Nudt7, Oas1k, P4ha2, Pacc1, Palm2akap2,
Park7, Pdk4, Pdlim3, Pdlim5, Pdp1, Penk, Pgap6, Phb2, Phpt1, Pigu, Pitpnb, Pitrm1, Pkig, Pla2g4a, Plbd1, Pln, Pnpla2, Ppp1cb, Ppp1r3c, Ppp2ca, Ppp2cb, Prodh1, Prps1, Ptgds, Ptgr2,
Ptp4a3, Ptpn11, Pyroxd2, Qsox1, Rab11a, Rab11b, Rab4a, Rapgef5, Rasl10b, Rbbp7, Retsat, Rexo2, RGD1564906, Rhot1, Rnase4, Rnf10, Rnf5, Rock2, Rpl10, Rpl12, Rpl23, Rpl29, Rpl39, Rpl6, Rps11,
Rps20, Rps8, Rraga, S100a9, Scp2, Sdcbp, Sdhb, Sec31a, Selenop, Serpina3n, Sesn1, Slc16a1, Slc22a1, Slc22a3, Slc25a20, Slc25a30, Slc25a4, Slc35f5, Slc3a2, Slc7a6, Slpi, Snw1, Sod2, Sorbs1, Sorbs2,
Xdh, Spink8, Spp1, Spsb1, Srsf5, St3gal5, Stat3, Stmp1, Suclg1, Sult1a1, Dst, Swi5, Sypl1, Tceal8, Tcp11l2, Terf2ip, Thap3, Timp4, Tmem126a, Tmem134, Tmem147, Tmem150a, Tmem252, Tmem256, Tmem50b,
Tmem80, Tnfrsf12a, Tnni3, Tpd52l1, Trim72, Trir, Tsc22d1, Tsc22d3, Tspan3, Tst, Ttc1, Tubb4b, Txnip, Ube2b, Ube2f, Ube2g2, Ubl4a, Ucp2, Uqcc2, Uqcrh, Usp28, Vamp5, Vdac3, Wdr83os, Xirp1,
Yaf2, Ybx3, Ywhae, Zfand6, Zfp110, Zfp330, Zfp36l2

Down-regulated or lower (268):
Abcc1, Abi3bp, Acta1, Acta2, Actn2, Adamtsl4, Adora3, Adprhl1, Agrn, Ahdc1, Akr1b1, Akt1, Akt2, Alas1, Alas2, Ankrd10, Aoc3, Apln, Araf, Arhgap21, Atf3, Atp1b1, Atp2b1, Atp5mc2, Bri3,
Bsg, Btg2, Capn15, Cav1, Cavin1, Ccdc141, Ccdc80, Ccl5, Ccnt2, Cd48, Cd63, Cd74, Cdc42, Cdh13, Cdv3l1, Cfl1, Cidea, Clu, Col14a1, Col4a1, Col4a5, Col5a1, Col5a3, Col6a1, Col6a3,
Coq10a, Cox10, Cox5a, Csde1, Cxcl12, Cxcl9, Cxxc5, Dars1, Dcn, Ddx6, Dennd2b, Dennd5a, Depp1, Dhrs7c, Dlc1, Dnajc15, Doc2g, Dot1l, Dsp, Dyrk2, Eef2, Egln3, Ehd2, Eln, Enpep,
Ets1, Fabp1, Fam111a, Fblim1, Fhl2, Flna, Fos, Galnt2, Ghdc, Gja1, Glod5, Golga4, Golga7, Gpc1, Gpx3, Gsta2, Hadh, Hand1, Hip1, Hmga2, Hmgn1, Hnrnpm, Hopx, Hrc, Hrg,
Hspa5, Hspb6, Hspe1, Htra3, Ibsp, Igfbp5, Il2rg, Inhbe, Irf2bpl, Itgbl1, Jade1, Jam2, Kcna2, Kcnk3, Kmt5c, Kti12, Lama4, Lamb1, Lamtor1, Ldb3, Ldha, Lgals3bp, Lix1l, Lmod2, LOC100125365,
LOC100910973, LOC685548, LOC690109, Loxl1, Ltap1, Ltbp4, Lum, Macrod1, Man1c1, Marcks, Mavs, Mef2a, Mfap5, Mgp, Mmp15, Mmp2, Mpc1, Mrpl18, Mrps5, Mtm1, Myadm, Mybpc3, Myh9, Ndufa5, Ndufb10,
Ndufb8, Nedd4, Nek7, Nexn, Nid2, Nlgn2, Nme2, Nnt, Nptxr, Nrep, P4hb, Pabir1, Pacsin2, Pcolce, Pcsk6, Pecr, Phldb1, Phospho1, Pkp2, Pla2g5, Plcg1, Plec, Plk2, Plpp7, Plxnd1,
Pmp22, Pnrc1, Podxl, Poglut3, Pole4, Popdc2, Ppa1, Ppp1r18, Prkar1a, Prkra, Prph, Psmd2, Psme1, Psme2, Pxdn, Rac1, Rangrf, Rcan2, Rcn3, RGD1561181, Rnpep, Rpl32, Rps10, Rps15, Rps17,
Rps19, Rps3a, Rps6, Rrad, RT1-Da, Samm50, Schip1, Scn7a, Sdf4, Selenow, Serpinh1, Sert1, Sh3bgr, Slain2, Slc25a3, Slc2a4, Slc38a2, Slco2b1, Sln, Smad5, Smpd1, Sparc, Sparcl1, Sptbn1, Srsf11,
Stt3b, Tacr1, Tagln2, Tcf4, Tfam, Tfrc, Tie1, Tln1, Tln2, Tmcc2, Tmed2, Tmed9, Tmem50a, Tmem65, Tmem82, Tnfsf12, Tpm4, Tppp3, Tpt1, Trak1, Trim35, Tsc22d4, Ttn, Ttyh3, Tuba1b,
Tubb5, Uap1l1, Ube2j2, Ubr5, Ugp2, Uqcrc2, Urod, Use1, Vdac2, Vegfa, Vim, Vps51, Wdr13, Wipf1, Wsb2, Ywhah, Zeb1, Zfp36l1

Gene list: Dexamethasone-1 mg/kg in Corn Oil-Rat-Heart-3d
